Organism: Homo sapiens
Source: Harmonizome dataset LINCS L1000 CMAP Signatures of Differentially Expressed Genes for Small Molecules
Set type: small molecule perturbation
Association: gene-small molecule associations by differential expression of gene following small molecule perturbation
Measurement: gene expression by L1000 assay

Increased expression (18):
- 1060P11.3
- AURKA (aurora kinase A)
- CAPG (capping actin protein, gelsolin like)
- CBLB (Cbl proto-oncogene B)
- COL4A2 (collagen type IV alpha 2 chain)
- CRYAB (crystallin alpha B)
- FCER1A (Fc epsilon receptor Ia)
- GSN (gelsolin)
- KRT15 (keratin 15)
- LIMCH1 (LIM and calponin homology domains 1)
- NFIL3 (nuclear factor, interleukin 3 regulated)
- NPC1 (NPC intracellular cholesterol transporter 1)
- PTGDS (prostaglandin D2 synthase)
- S100A2 (S100 calcium binding protein A2)
- SCD (stearoyl-CoA desaturase)
- STK26 (serine/threonine kinase 26)
- TACSTD2 (tumor associated calcium signal transducer 2)
- TRIB2 (tribbles pseudokinase 2)

Decreased expression (24):
- PAPSS2 (3'-phosphoadenosine 5'-phosphosulfate synthase 2)
- GRK5 (G protein-coupled receptor kinase 5)
- UBE2C (ubiquitin conjugating enzyme E2 C)
- CDK1 (cyclin dependent kinase 1)
- GNG11 (G protein subunit gamma 11)
- CD99 (CD99 molecule (Xg blood group))
- CDCA4 (cell division cycle associated 4)
- UGT2B28 (UDP glucuronosyltransferase family 2 member B28)
- ISOC1 (isochorismatase domain containing 1)
- CIRBP (cold inducible RNA binding protein)
- CPS1 (carbamoyl-phosphate synthase 1)
- NID2 (nidogen 2)
- SCG2 (secretogranin II)
- CD200 (CD200 molecule)
- PLSCR4 (phospholipid scramblase 4)
- SRSF6 (serine and arginine rich splicing factor 6)
- PXMP2 (peroxisomal membrane protein 2)
- THBS2 (thrombospondin 2)
- LRRC17 (leucine rich repeat containing 17)
- HOXC6 (homeobox C6)
- HSD17B2 (hydroxysteroid 17-beta dehydrogenase 2)
- ZFPM2 (zinc finger protein, FOG family member 2)
- WWTR1 (WW domain containing transcription regulator 1)
- HES1 (hes family bHLH transcription factor 1)

Gene set: BRD-K92428232_GSK-461364_A549_24_h_3.33_um
